CRCGN008_HEPG2_24H:L19
Homo sapiens, Harmonizome dataset Carcinogenome Chemical Perturbation Carcinogenicity Signatures

succinic anhydride 40.2 um perturbation at 24 h in HEPG2 (Carcinogenome)

Set type: small molecule perturbation
Association: gene-small molecule perturbation associations by differential expression of gene following small molecule perturbation
Measurement: gene expression by L1000 assay

Increased expression (33):
CHN1 GPATCH8 BUB1B EGF VAV3 XPNPEP1 PLSCR3 LCN2 PRR15L DCUN1D4 HSPA1A TBP ARID5B ZNF589 RRS1 TP53BP2 FOS MMP1 CYCS FBN1 GLT8D2 CASP10 MDFIC TGFBR2 MS4A6A
STAT5A HIP1 NCAPD3 HSD17B8 TLR4 ECHS1 SOCS2 DYRK3

Decreased expression (44):
ST6GALNAC2 SLC25A13 GOLT1B DNAJA3 C2CD5 FGFR4 SLC7A5 SLC35F2 GNAS SUPV3L1 NRIP1 CCNB1 FIS1 CASP7 ETNK1 NR2F6 RNF167 OXA1L IFI30 PSMD2 ADH1C GNA12 PLEKHM2 MYH3 SMURF2
SLC9A2 SYNPO2L CLSTN2 LECT2 BAALC SRSF4 ERGIC2 WBP11 RBM34 ZNF500 FAM110A CYP2C8 CASQ2 PYROXD1 INTS13 FUZ ENO3 PDIA3 PCK2
